Organism: Mus musculus (genes given as human orthologs)
Source: ChEA3 benchmark signatures
Content: genes that go up after a single transcription factor is knocked out, knocked down or overexpressed (GEO study)

Genes (322):
ATP1A1, LYPLA1, APP, SPPL2A, ATP5IF1, GAPT, SPCS3, ADAM17, LSG1, SKIC8, ALKBH3, SLC25A12, CFL1, PLAC8, EIF4B, CAT, PPP2R1A, ATXN10, CLTC, DAP, SRP68, ITGA1, SELENOF, CREG1, RPS19,
TSPAN31, NPTN, PSAP, VRK1, SFXN1, OSBPL9, YWHAE, RBM3, MFSD1, CSF2RB, FTH1, HSPA9, COX6C, GNB1, RNA28S5, EIF5, TARM1, ARIH1, THOC3, NT5E, RPS20, ATP6V0B, GLYR1, NRROS, SNORD104,
PSMD1, FCER1G, MAPKAPK2, AKR1A1, UCK2, TNPO1, MRPS21, HPSE, RBM39, CST3, CD47, CLEC4E, GLMP, RPL38, GART, MYD88, CANX, POLR2A, RPS3, MILR1, PIGT, STT3A, CTSZ, EIF2S1, YWHAB,
CAP1, TMEM223, GBP7, CD53, SNORA73A, MBNL1, YBX3, PSMB4, MAN2B1, EFTUD2, MTMR9, IFT20, FIS1, GOT1, SORD, CTSD, MAPK14, ATP5F1B, ATP5F1C, VIM, COX18, TPM4, SRI, GNG12, SERP1,
FXYD5, RPS7, ABITRAM, CTSC, SAMSN1, S100A10, PLPP2, MPO, SLC7A1, RHOJ, POLR1B, PLEK, ETF1, CNIH4, MRPL35, LILRB4, SPCS2, PSENEN, NDUFB4, TMEM243, DDX6, CIAO2A, MALAT1, TMED2, CDK4,
TMED7, CASP8, SF3B3, DARS1, TIMM23, RNFT1, PSME2, PPT1, PPP1CC, PLP2, TPP1, SLC20A1, IFNGR1, HEATR1, SLC3A2, VAPA, RARS1, CTSG, SH3GLB1, ACTR2, MMP8, NT5DC2, TMSB4X, GCLM, SLC25A5,
PLD4, ATP6V0C, PRPF8, CYBB, RPS17, SOAT1, PSMG1, TPT1, RPL3, ATP5F1A, MIF, GATAD2B, CDK6, ATP6V1B2, ATP1B3, IFNGR2, RTN3, CD164, SNU13, MT1A, TMEM50B, SEC23IP, PECAM1, EDEM1, PRDX1,
ATP6V0A1, CRIP1, SELL, HSP90AB1, NDUFB6, CD180, SEC24C, PRKAR1A, SSR3, CD34, ENTPD4, RFC4, CAPRIN1, EIF3B, RPL12, LCP1, PPP2CA, HEXA, MDH2, RPL15, ASNSD1, LMAN1, ERO1A, MCM7, GANAB,
CTSL, KLHL5, TUBA4A, RPL13A, RPS4X, UBE2K, IRF8, ALG3, IL2RG, CHD4, UBA1, CCL3, CTSA, B2M, SYNC, CLEC5A, ST8SIA4, DLK1, PHF5A, LAP3, LY86, PREP, NOP16, SNRPE, FRRS1,
IGFBP4, RPS5, ARPC5, PA2G4, ACTB, OSTC, SPP1, PITPNA, LRRC8B, CD38, GLA, SLC38A2, CRELD2, ASNS, CTH, NDUFS4, PDIA4, RPL36A, YWHAZ, BABAM2, PENK, PSMB2, SSR1, PAPSS2, SEPTIN11,
CHSY1, MMACHC, LCN2, MACROH2A1, YME1L1, SNORA73B, BCAT1, IFNAR2, NARS1, RPL10, PSME3, DAB2, ATP2A2, PDS5A, EEF2, HADH, SNORA61, LY6E, SEC61A1, CALR, DCPS, RIOK2, EMB, TSN, ELOVL6,
ID2, HNRNPU, KRR1, EMC2, ATP5PF, LAPTM5, GSTM1, SLC35B1, TYROBP, HSPA4, UTP4, RHOA, SMARCC1, INTS7, EMILIN2, HSP90B1, SERINC3, SLC7A11, GARS1, NOL9, GRN, MT2A, LEPROTL1, DAD1, SUB1,
HIF1A, RFC5, STING1, RPS2, MSN, ARPC1B, VDAC2, ALDH18A1, IFITM3, TMEM50A, DDX21, SDF2L1, SLC7A5, IFITM1, IFI30, GOT2, UCP2, SEC31A, PDIA3, PARK7, SNRPB2, SDCBP

Experiment: ZFX KO MOUSE GSE36921 CREEDSID GENE 1491 UP
